# XIRP1

Organism: Homo sapiens
Source: Enrichr library LINCS L1000 CRISPR KO Consensus Sigs
Set type: genes differentially expressed after knockdown, knockout, mutation or overexpression of the named gene
Resource: https://maayanlab.cloud/sigcom-lincs/#/Download

Up-regulated or higher (244):
ID3 ZMAT3 HDAC9 SLC35G2 RAB9A S100A9 COPS2 RHOB LYRM4 VSIG4 SGMS1 MAP3K7CL CDK14 CX3CR1 BIRC3 PELO S100A2 ENTPD1 YRDC CITED2 MS4A1 CD163 NSA2 BTG3 PPA1
CA2 PLIN2 RASGRP1 NMD3 RBMS1 SNAI2 KRT17 RFTN1 FLT1 OAS1 BCAT1 PSAP NFKBIA HLA-DRB1 ALOX5AP HSPB1 CYBB RTP4 RAB8B CD86 TNFRSF12A RSL1D1 S100A8 CXCL9 PDCD10
TFRC GPR65 SH3GLB1 JUNB PEG3 MRPS16 MMD LOXL2 RAB33A IFI27 PTK2 IL15 CXCL10 KRT7 MMP9 MGST3 DNAJA3 TOX CAMK2N1 TNFSF10 BASP1 SERPINB9 BST2 ZNF395 GEM
FOXD1 OSTM1 HNMT ATP6V1C1 SNAPC1 GBP2 TAF9 AMIGO2 TPM4 TASOR2 CXCL13 RGS4 LAMP3 IFI44L CAV1 PGAM1 PF4 ETHE1 CCR7 CD53 IL2RA OAS2 IL1RN GPR88 FOXO1
ZYX GJA1 DSE PPBP FHL2 PRKAR2B GRAMD2B CSF2RB PEA15 FGL2 IRF7 ENPP2 RHOF SCO2 NCF2 CDKN1A CD83 DDT AKAP12 RABGGTB CHMP5 BANK1 DDA1 MNDA FCGR2B
BEX4 ROBO1 IFIH1 KCNJ8 ARPP19 ZNF277 CRABP2 TRAF1 LYPD1 IFIT5 SDC4 TIMM9 RSAD2 RUNX3 XAF1 ATF3 ZNF91 IDO1 TMEM230 ISG15 STK17A OAS3 CCL8 ZBED2 CREM
PTRH2 LRRFIP1 PEG10 GBP1 SNAP29 MX1 BCAR3 IFI6 CD48 CCNG2 MCOLN1 ACTN1 CD22 TMEM140 CAV2 PMAIP1 ADM DNAJB9 ELL2 GADD45A SNX11 TCEAL9 TLR7 CTTN NVL
PLEKHF2 ID2 YIPF6 CXCL11 LMO4 MS4A4A MVP KLF7 CCL4 EVI2A FYB1 TFEC GPR137B GRB7 TNFSF4 HMOX1 IL21R GCH1 KLF6 SLAMF7 LY96 SLC1A3 SERPINB2 PLEK AIM2
ANXA3 ZNF281 SDC2 DR1 IFIT3 IL2RB EBI3 PDZD2 LIMA1 ITK IFIT1 IFRD2 SST BEX1 SAMSN1 CHAC1 TAC1 CRK HILPDA DEPP1 PSMA3 SIGLEC1 SLC31A2 JMJD6 CNN3
CLC VCAM1 CLIC4 ERGIC2 E2F5 GPRC5A BCL2A1 INHBB MARCKS ACOT13 TM2D1 IFIT2 RGCC PPM1A RELB USP15 CXCL8 TAGLN2 IFI44

Down-regulated or lower (248):
ABHD2, ADCY1, ADGRG6, AEBP1, AGR2, AGT, AKR1B10, AKR1C1, AKR1C2, AKR1C3, ALDH1A1, ALDH3A1, ANO10, ANP32E, APLP2, APOD, AQP1, AQP3, ARL6IP1, ATP1A2, ATP1B3, ATP2A2, ATP6V0E2, ATP9A, BCLAF1,
BGN, BUB3, CASP10, CASP2, CBR3, CBX5, CCL21, CCN2, CCNF, CDC20, CDH1, CDKN1B, CDS1, CELSR2, CEP55, CETN2, CFD, CH25H, CHEK2, CHRDL1, CLSTN1, COL14A1, COL1A2, COL4A3, CPNE1,
CPS1, CREB3L2, CRYBG1, CSGALNACT1, CSRP1, CTNNB1, CYBA, DCXR, DEFA5, DEFA6, DES, DLK1, DNAJB1, DNMT3B, DPYSL3, ECM1, EDNRA, EIF1AY, EIF5A, ELN, ENO3, EPCAM, EPN2, ESRP1, EXPH5,
FABP7, FAM111A, FBLN1, FGFR3, FKBP9, FMO2, FOXA1, FOXM1, FTO, FXYD1, GAPDH, GLB1L2, GLOD4, GLUD1, GOLGA8H, GPD1L, GPM6B, GPSM2, GPX2, GRB14, GREB1, GRIA2, GSS, GSTT1, GUSB,
HADH, HGSNAT, HMGB2, HMGB3, HNRNPA2B1, HNRNPA3, HNRNPD, HNRNPH1, HNRNPU, HOXA5, HOXC6, HYOU1, ID4, IGF1, IGFBP6, IL1R1, IMPA2, IQCK, KCNJ16, KDM5D, LONP2, LUM, LZTFL1, MACROD1, MANSC1,
MAOB, MAP2K6, MAP3K5, MAP7, MATN2, MB, MED13L, MFAP2, MFHAS1, MGP, MLPH, MMP3, MMP7, MOK, MSRB2, MSX1, MTCL1, MYB, MYH10, MYH11, MYO5C, NAA40, NASP, NBL1, NCAPD3,
NEBL, NEK2, NNMT, NOTCH2, NOTCH2NLA, NRXN2, NSD2, NTRK2, NUP85, OLFM4, OSR2, PCCA, PCSK1, PCYOX1, PDCD4, PDLIM3, PDLIM5, PDZK1, PDZRN3, PGAP2, PGD, PHYH, PIP4K2B, PLA2G2A, PLEKHB1,
PLK1, PLN, PPIB, PPM1H, PPP2R1B, PRAME, PRC1, PRKDC, PROM1, PRPF4, PRPF8, PRRC2B, PSIP1, QPCT, RAB25, RAB40B, RAI2, RARRES1, RELN, REV3L, RPS4Y1, RPS6KA2, RTN3, SERINC5, SERPINE2,
SHMT1, SLC37A4, SNRNP200, SNX1, SORBS1, SORL1, SP3, SPINT2, SRPX, SRSF3, ST14, STAP2, STC1, STEAP1, STT3A, SVIL, SYNE2, SYNM, TACC2, TACSTD2, TARDBP, TBC1D16, TBL1XR1, TBX3, TECR,
TFF1, TFF3, THYN1, TMEM231, TNNC1, TOP2B, TPPP3, TPSAB1, TRIP13, TSPYL5, TTC19, TUBB4B, TXNIP, UBE4A, USP7, VDAC3, VPS35, WFDC2, WWTR1, YBX1, ZC3H4, ZDHHC11, ZFP36L2
